Organism: Homo sapiens
Source: Enrichr library LINCS L1000 Chem Pert
Set type: genes differentially expressed after treatment with a drug or compound
Resource: https://clue.io/

Up-regulated or higher (87):
ARIH1, HACD3, CD3E, TRIM13, NR3C1, ASRGL1, TESK1, CEP104, HIGD1B, FAM174C, EIF1AX, YME1L1, CMAS, DYNC1LI2, ATXN2L, OGT, AGTR1, ZNHIT2, TANC2, ZNHIT6, ATP6V1A, CCDC25, ACOX1, HK1, ADH5,
ZXDC, ELF5, H2BC4, ARFGAP1, RASL12, ITGB1BP1, ODR4, CYP2W1, HUS1, ANK2, CBLL1, KDM4B, TM9SF1, NCKAP1, ZWILCH, GP9, PTPRF, GALNT3, ABAT, ACO2, ZNF783, NR0B2, CCND2, NUP98, HUNK,
PNP, DPT, ABR, KIAA0753, NPHS1, INKA2, AGTR2, KLK2, RAD50, ZNF79, TAF1A, ZWINT, DMAC2, COPZ2, P4HA2, TALDO1, DYSF, FBXL12, ZXDB, IGHM, SZRD1, KDM6A, DNASE1L2, NR0B1, TCF3,
CAT, EI24, NPHS2, BCL7C, DYRK2, MVB12B, CCL25, GNAO1, NRXN3, MEAK7, C1orf116, PPP2R5D

Down-regulated or lower (91):
LHCGR, CDH10, MIA2, ERN1, CORIN, CYB5B, NGRN, CACNB1, CSTA, CST6, ICAM3, FAM13A, MOG, UBE2J1, HMG20B, GPR18, CDK6, MLN, GTF3A, RNMT, CCDC40, COG7, SNTB2, GSDME, DNAH3,
PDLIM1, BCLAF1, CDC42, ITFG1, PGRMC1, CD40, SPRED2, CLU, CCND3, HDLBP, EPAS1, CHMP1B, CNPY2, BHLHE40, ADRB2, ABHD2, AREG, CASP6, MBNL1, GP2, DUSP6, XBP1, ATP5PO, ADCY9, P2RY13,
ANO10, CD320, ARRB2, CNOT4, HCN2, CHEK2, EFCAB11, HCG4, CTSE, SEC61A2, C14orf93, CD68, ACOT7, GPRASP3, SMNDC1, CEP97, FMO2, ENSA, FBXW7, COX5A, CEP83, CCL18, PCM1, AQP1, CEP68,
CLDN18, SMC4, ZNF451, GTF2IRD1, CEP57, EED, DNAJB6, EMC8, COPZ1, SINHCAF, BPESC1, CCDC33, C2, NPRL3, HSD17B12, ALOX5

Gene list: CPC006 U937 6H-BRD-K64642496-40.0
